Set: BI-9564
Species: Homo sapiens
Database: Harmonizome dataset LINCS L1000 CMAP Chemical Perturbation Consensus Signatures
Set type: small molecule perturbation
Association: gene-small molecule associations by differential expression of gene following small molecule perturbation
Measurement: gene expression by L1000 assay

Increased expression (1):
PAK1

Decreased expression (7):
MAMLD1, CASP10, TIMM17B, WASHC4, MT1X, HS2ST1, NR1H4
